# Dual Med12 Prc1-Dependent Ncrna-Mediated GSE73352 4

Organism: Mus musculus
Source: Enrichr library RNAseq Automatic GEO Signatures Mouse
Set type: genes differentially expressed between conditions of a GEO RNA-seq study

Up-regulated or higher (250):
1700031F05Rik 2510009E07Rik 2810459M11Rik 5730596B20Rik Abat Abca5 Abcc3 Ackr4 Acsl4 Actn2 Adra2c Aif1l Akt3 Ankrd44 Ano1 Antxr1 Anxa3 Ap3b2 Apob Arap3 Arg1 Arsb Brdt Ca2 Cachd1
Cacng7 Camk1 Camk2n1 Ccn1 Cd37 Cda Cdx1 Cfap58 Chst15 Chsy1 Cidea Cilp2 Clcn4 Clcn5 Clgn Cmbl Cntfr Col6a1 Col6a2 Col8a2 Col9a1 Cotl1 Csn3 Ctdspl Cuedc1
Cybrd1 Cyp26a1 Cyp26b1 Dach1 Dag1 Dchs1 Dhrs3 Dleu7 Dsc2 Dusp9 Dzip1l Eeig2 Efnb1 Egfem1 Eml1 Epha2 F5 Fam171b Fbn1 Fbn2 Fgfr2 Fndc1 Foxa1 Fras1 Frk
Fzd2 Gdpd1 Gdpd2 Gfra1 Gm3883 Gprin1 Gramd2b Greb1l Grip1 H60c Hdgfl3 Hebp2 Hecw2 Heg1 Helz2 Hip1 Hmgn5 Homer2 Hoxa1 Hoxa3 Hoxa4 Hoxa5 Hoxa7 Hoxb1 Hoxb2
Hoxb3 Hoxb4 Hoxb5 Hoxb9 Hsd11b2 Ifngr1 Il33 Irs2 Itga11 Itih5 Itm2c Kcng4 Kcnh1 Kcnt1 Klhl23 Klhl29 Krt4 Lefty1 Letmd1 Lpar4 Lrat Lrrc75a Lrrk1 Lyg2 Mab21l4
Maged1 Mapkapk2 Mdk Meis1 Meis2 Mfhas1 Mmp9 Mogat2 Mpdz Mrc2 Ms4a4d Msrb3 Ndn Nhsl1 Npr1 Nrip1 Nrp1 Nsd2 Nxn Oasl2 Obox4-ps11 Oprd1 Oprl1 Parva Pbx1
Pbx2 Pcdh19 Pcsk9 Pde10a Pdgfd Pdgfrb Phactr1 Phc2 Pitx2 Pja1 Pkdcc Pknox2 Plagl1 Plau Plce1 Pld4 Prtg Ptch1 Ptgr3 Ptpru Ptprz1 Pxdn Pmp22 Raet1d Raet1e
Rarb Rasgrp3 Rbm46 Rbp1 Rbp3 Rcbtb2 Rcsd1 Rec8 Reep1 Rflnb Rgma Rhob Rhobtb1 Rhoq Rimkla Sall2 Scd2 Scube3 Sel1l3 Selenon Selenop Sema4c Serpinf1 Sh3bgrl Shank2
Ski Slc16a2 Slc25a21 Slc25a24 Slc35g2 Slc36a4 Smyd2 Snph Snx33 Sohlh2 Sp8 Spaca6 Spsb1 Steap3 Stox2 Stra6 Stra8 Tcf12 Tchh Tet3 Tgfb1i1 Tgfbr3 Thbs1 Thbs2 Thbs4
Thnsl2 Thsd4 Timp2 Tmcc3 Tmem119 Tmem132e Tmem150c Tmem164 Tmtc1 Trim17 Tshz1 Tspan9 Ube2ql1 Usp25 Ust Vsir Vstm4 Wdfy4 Wls Zbtb7c Zfhx4 Zfp36l3 Zfp618 Zfp703 Zmiz1

Down-regulated or lower (250):
Tfrc, Ptges3, Cdk8, Ddx27, Cmah, Wdr5, Ano9, Ddx21, Usp28, Mob3c, Otx2, Lifr, Septin1, Gjb5, Epha4, Zfp993, Dhodh, Spry2, Uck2, Gli2, Prdm14, Alg13, Hlf, Nfatc2ip, Kat6b,
Bzw2, Anxa7, Gtsf1l, Zfp459, Scarb2, Cnpy1, Bnc2, Fbxo22, Fblim1, Wdr82, Fzd5, Tmprss13, Zfas1, Niban1, Ly75, Arhgap8, Nanog, Fgf17, Dgka, Ldb1, Resf1, Myof, Socs3, Socs2, Pou5f1,
Dpys, Impdh2, Etv5, Ifrd2, Tet2, Kdelr3, Catip, Smad7, Set, Brca2, Pdgfa, Esrp1, Wdr43, Slc17a9, Eif4a2, Acsbg3, Gpa33, Gpx2, Itgb7, Spry4, Mapt, Rasa4, Wdr12, Hmces, Ebna1bp2,
Mcf2, Fbrsl1, Nop56, Ubald2, Sat1, Sgk1, Dnm1l, Zfp984, Tmc6, Kdm5b, Adam23, Eed, Trps1, Unc13d, Plekhf2, Serpinb6c, Foxd3, Tgif1, Cdhr1, Zscan10, Ptk2b, Nopchap1, Klf5, Ahnak, Cdh3,
AU018091, Rnf138, Ctbp2, Fpgs, Stmn2, Mybl2, Sfrp4, Tfcp2l1, Fgf4, Chchd4, CAAA01093181.2, Zfp42, Uri1, Klf4, Atxn3, Manba, Mitf, Ulk1, Gjb4, Tdh, Pou2f3, Anp32a, Dstn, Hook2, Gm3500,
Pof1b, Tdgf1-ps1, Ildr1, Phaf1, Psmd7, Tfeb, Aplp1, Rrn3, Lap3, Pfas, Ifitm2, Pdk1, Sod2, Zfp59, Cltb, Apobec3, Tcea3, Prr13, Dnah8, Ifitm1, Kirrel2, Dnajc6, Shmt1, Nr5a2, Pdha1,
Slc11a1, Trim25, Klf2, Nabp1, Klf8, Mycn, Eras, Wsb2, Atp1b1, Slc27a2, Pdzd4, Hspbap1, RP23-316L10.2, Mtss1, Klf9, Ly6g6e, Orc1, Cplx1, Nolc1, Arid5b, Zmat4, Stk38, Krt42, Tead4, Mreg,
Morc1, Rigi, Zbtb44, Msh6, Gcnt2, Inhbb, Tet1, Zfp36l1, Hsp90aa1, Tigar, Zfp57, Glt1d1, Liph, Cripto, Gm14681, Tbc1d13, Ppid, Vdac1, Pim3, Phc1, Gnl3, Nid1, Prdm1, Chmp4c, Enah,
Sh3gl2, Mllt6, Nat10, Dennd2c, Cobl, Atp2a3, Lrrc34, Rest, Rrp1b, Klk1, Mtus1, Gldc, Slc20a1, Adap1, Gart, Igf2bp2, Gm6136, Aff1, Cdyl2, Atp6v0a4, Nr0b1, Mcm10, Cd59b, Frrs1, Cdc5l,
Sgk3, Rbbp5, Zfp296, Triml2, Cep55, Celf4, Gnpda1, Adarb2, Cluh, Parp1, Pde1b, Esrrb, Gm13835, Ccdc121, F2rl1, Trim8, Srm, Ybx3, Gjb3, Sall1, Pa2g4, Lrrc2, Tcl1, Zbtb7a, Paics

Study: GSE73352
